Atf4 P62 Represses Stromal GSE94343 1
Mus musculus, Enrichr library RNAseq Automatic GEO Signatures Mouse

Study: GSE94343
Set type: genes differentially expressed between conditions of a GEO RNA-seq study

Up-regulated or higher (250):
Syngr1 Papss2 Hk2 Mfap3l Uts2r Scgb2b15 Cercam BB114814 Parp8 Synj2 Dhcr24 Scgb1b10 Ptprq Lrrfip1 Atp2c2 Chdh Tktl1 Hdac9 Cobl Tgm5 Six1 Slc5a8 Gstt3 Emp2 Qpct
Tjp3 Slc26a4 Gadd45a Rnf130 Cadm4 Chd9 Capn13 Mllt3 Cmas Gpr83 Slc45a3 Scgb2b27 Mcf2l Lpgat1 TMEM28 Dact1 Dennd2d Rimklb Tfcp2l1 Slc25a24 Sppl2a Ralgps2 Wnk2 Cited4 Bmf
Pdgfd Gmpr Grk3 Mid1 Slc25a37 Serpinb11 Myo5c Mgat5 Rxrg Slc12a2 Galnt4 Cx3cl1 Parm1 Naip5 Tmem181a Upk1a Pde3a Gm6969 C2cd4b Susd4 Slc36a1 Tekt5 Snorc P2rx6 Pdzk1
Gprc5a Tnfrsf21 Slc2a12 Fzd6 Fkbp5 Ccdc93 Lman1l Nucb2 Lamc2 Klf5 Lrrc26 Acaa2 Clmn Per2 Rhou Cnnm4 Scgb2b17 Spin2f Sbp Dcaf12l1 Asb11 Barx2 Bmpr1b Crabp1 Esr2
Txnip Plod2 Gpr155 Scgb2b20 Scgb2b24 Pamr1 Ttc39c Spink5 Vill Evpl Olfml3 Galnt3 Slc30a4 Baiap2l1 Cpeb2 Mpp3 Prom2 Krtap17-1 Cdk19 Slc5a9 Rab15 Chst13 Sytl5 Pnma8b Cad
Spin2e Slc22a17 Cfap97d2 Rnf186 Limk2 Lrrc31 Paqr8 Tyro3 Asrgl1 B4galt6 Fndc5 Fam3d Sbpl Slc9a2 Shisa2 Rgs2 Scgb2b4-ps Pgap1 Nupr1 Atp1a1 Phlda1 Scgb2b12 Slc4a7 Gria1 Arhgef28
Gpx3 Cited1 Ikzf2 Scgb2b10 Homer2 Fcamr Stk38l Fam3b Mfhas1 Plce1 Slc43a2 Abhd3 Anpep Slc37a4 Spink1 Tex24 Cbr2 Col6a3 Cib4 Prss53 Lratd1 Ncaph Nsmf Rmnd5a Btg2
Ccbe1 Bicdl2 Abo Kcnk3 Fry Liph Tmem181b-ps Stard4 Tmem117 Fam25a Dlg3 Rap1gap2 Surf6 Pls1 Rap1gap Dock7 1700003E16Rik Rab27a Hrh3 Cimip2c Scnn1b Prob1 Smco4 Trim36 Pgap2
Naip3 Pik3c2g Ptgdr Rnft2 Erbb4 Naip6 Gm12873 Kifc3 Anxa1 Scgb2b28-ps Cdcp3 Eeig2 Mme Gipc2 Ankrd6 Slc10a5 Pigr Pxylp1 Scgb2b7 Mug1 Tmprss4 Klrg2 Dclk3 Gne Creb3l4
Klf3 Lrrc52 Sec14l4 Mat2a Slc6a2 Scgb2b31-ps Myh1 Doc2b Mapk13 Ankrd10 Itpripl1 Gm5924 Cyp2b10 Ermp1 Akr1c13 Dglucy Ank Dtx4 Timp4 Gdpd1 Lrrc28 Slc6a14 Naip2 Soat1 Aldh1a7

Down-regulated or lower (250):
Mt1, Clcn5, Tgtp1, Csrp2, Sema6a, Rbpms2, Rhob, Ly86, Rps16, Ier5, Gm9843, Vopp1, 4930523C07Rik, Rpl15, Tubb4b, Yipf4, Plxna2, Dnajb14, Btk, Atf4, Mrps18a, Rasl11a, Slc7a11, Lhfpl2, Marcks,
Tmx4, Mrps28, Gstm2, Mgat2, Birc6, Rspo1, Crym, Rps5, Ctnnd2, Slc25a4, Grb10, Cpe, Hey1, Dgcr6, Maged2, Nod2, Idh1, Vegfb, Noc2l, Mt2, Tmem71, Pdlim3, Gm28288, Spink8, Herc6,
Sdr9c7, Rpl27a, Mbnl1, H2az1, Ahr, Efemp1, Nav1, Iigp1, Enpp1, Cebpb, Pth1r, Psat1, Fkbp11, H2-Ab1, Nptx2, Tec, Lmod1, Gpm6a, Upb1, Ccdc126, Cst3, Snx6, Zmym1, Mndal, Hspb1,
Cyfip2, Fez1, Dhrsx, Ptov1, Eprs1, Chst7, Ccl8, RP24-560O24.2, Wnt5a, Bid, Foxp2, Adm2, Fbxl22, Trib3, Rras2, Prss23, Acvr2b, Fcgr4, Hapln4, Rps28, Fmod, Gpx1, Clmp, Rdh12, Rpl27rt,
Dock4, Sprr1a, Tmem42, Tob1, Ly6a, Isg15, Tuba1b, Hyi, Gm7536, Dclk1, Casp4, Fyb1, Pdgfc, Rbms3, Lrrc38, Zfp383, Cebpd, Zfp1009, Gnaq, Me1, Bex3, Cald1, Abcg5, Rps29, Ffar3,
Slc3a2, Mrpl48-ps, Sla, Gm12671, 9230109A22Rik, Trim34b, Rps20, Slamf9, Rps15, Asns, Smoc2, Asb2, Cd200, Ass1, Rps26, Mmp23, Eva1a, Arhgap42, Gm42857, Tars1, Cd74, Cars1, Igflr1, Lgals7, Gbp4,
Mylk, Slc7a8, Gbp8, Ifi203, Wt1, Pla2g7, Gdpd5, Susd1, P4ha1, Ndufaf8, D16Ertd472e, Spryd4, Btg3, Gpi-ps, Lrrc8b, Creg2, Rps25-ps1, Tpt1, Gpr132, Gvin2, Amy1, H2-Aa, Rbfox3, Hspa1b, Bag3,
Mrps34, Ndufb4, Cma1, Ly75, Slc27a3, Egflam, Prss41, Prr5l, Tubb2a, BC029722, Rpl18a, Fxyd5, Zeb1, Lmbr1l, C1ra, Pcdhb22, P2ry2, Cyp7b1, Gm10709, Hebp2, Trp53inp1, Rpl28-ps1, Tmem243, Rpsa-ps10, Gm10359,
Krtcap2, Ak2, Rap1b, Gbp3, D8Ertd738e, Dzank1, Zbp1, Arl3, Id2, Mthfd2, Acot6, Rsph9, Ppfia2, Zfp9, Elovl5, Plcxd2, Sgk1, Ammecr1, Ckm, Atf5, Bmal1, C1s1, Rps7, Fpgt, Igtp,
Cldn1, Npr1, Rpl36, Tuba1c, Kctd12, Psma4, H2-Eb1, Isoc2b, Ckb, Ubald2, Pcp4, Pcp4l1, Nop58, Uqcrq, Tgtp2, Bok, Rps10, Cd46, Psph, Mars1, Igkv12-44, Creg1, Bcas3, Mrap2, Itln1
